Gene set: CPC006 SKMEL28 6H-quinacrine dihydrochloride dihydrate-10.0
Species: Homo sapiens
Database: Enrichr library LINCS L1000 Chem Pert
Set type: genes differentially expressed after treatment with a drug or compound
Resource: https://clue.io/

Up-regulated or higher (101):
ABL1, ACSL5, ACTG1, ADSL, AGL, AGO2, AK2, ALDH1A3, ANXA11, ANXA4, AP3S2, APOE, APOF, ASCL1, ASGR1, ATXN10, B3GNT3, BATF, BEX4, C11orf71, CBFA2T2, CEP72, CERS4, CFAP45, CLN5,
CNTNAP2, COL4A3, CRNKL1, CTRB2, DAP, DCAF11, DDX28, DIPK2B, DKFZP434A062, DLGAP4, DMAC2, DPYSL3, DSG2, DTNA, EPHA3, EPS8, FKBP1A, FOSL2, FOXC2, FXYD5, GLI2, GNG5, GNL3L, HAVCR1, HFE,
HNRNPA3, IMPG1, ISG20L2, ITGA2B, ITGB3, ITGB5, ITPR1, JUN, KCND3, KCNJ16, KHDRBS3, KIR3DL1, KRT12, LAMA1, LILRB3, MAPKAPK2, MAU2, NABP1, NAXD, NFKBIA, NOTCH1, NPAS2, NPBWR2, NPTN, NR2F6,
OGT, OXA1L, PGGT1B, PMP22, PMPCA, PNLIPRP2, PRCP, PRLH, PRPF18, PRY, PTGES, PTPRF, RPL39L, SLC11A2, ST3GAL6, ST8SIA3, TALDO1, TANC2, TBC1D1, TIMM8A, TLCD3A, TUBB6, WASHC4, ZBTB35, ZNF821,
ZNF83

Down-regulated or lower (87):
- CLEC4M (C-type lectin domain family 4 member M)
- ARPP19 (cAMP regulated phosphoprotein 19)
- NRTN (neurturin)
- BYSL (bystin like)
- CALM1 (calmodulin 1)
- OPRM1 (opioid receptor mu 1)
- AKT3 (AKT serine/threonine kinase 3)
- RREB1 (ras responsive element binding protein 1)
- L1CAM (L1 cell adhesion molecule)
- TMT1A (thiol methyltransferase 1A)
- SNTB2 (syntrophin beta 2)
- AGRN (agrin)
- ARIH2 (ariadne RBR E3 ubiquitin protein ligase 2)
- ITPR2 (inositol 1,4,5-trisphosphate receptor type 2)
- KIF14 (kinesin family member 14)
- LOC100134713
- PMS2P3 (PMS1 homolog 2, mismatch repair system component pseudogene 3)
- DZIP1 (DAZ interacting zinc finger protein 1)
- ZNHIT2 (zinc finger HIT-type containing 2)
- GNRHR (gonadotropin releasing hormone receptor)
- ZNHIT6 (zinc finger HIT-type containing 6)
- HERC6 (HECT and RLD domain containing E3 ubiquitin protein ligase family member 6)
- BCL7A (BAF chromatin remodeling complex subunit BCL7A)
- ASS1 (argininosuccinate synthase 1)
- CLDN7 (claudin 7)
- HESX1 (HESX homeobox 1)
- CDK9 (cyclin dependent kinase 9)
- STAT5B (signal transducer and activator of transcription 5B)
- HEBP2 (heme binding protein 2)
- FAM53B (family with sequence similarity 53 member B)
- COPZ1 (coat protein complex I subunit zeta 1)
- ZMYM2 (zinc finger MYM-type containing 2)
- CAMSAP1 (calmodulin regulated spectrin associated protein 1)
- CLCA2 (chloride channel accessory 2)
- BLOC1S1 (biogenesis of lysosomal organelles complex 1 subunit 1)
- NRSN2 (neurensin 2)
- RBCK1 (RANBP2-type and C3HC4-type zinc finger containing 1)
- BABAM2 (BRISC and BRCA1 A complex member 2)
- ERVMER34-1 (endogenous retrovirus group MER34 member 1, envelope)
- CEP85 (centrosomal protein 85)
- GRB10 (growth factor receptor bound protein 10)
- ACKR2 (atypical chemokine receptor 2)
- SOX11 (SRY-box transcription factor 11)
- ZNHIT3 (zinc finger HIT-type containing 3)
- ELOB (elongin B)
- SEC61A2 (SEC61 translocon subunit alpha 2)
- DKC1 (dyskerin pseudouridine synthase 1)
- ASAP3 (ArfGAP with SH3 domain, ankyrin repeat and PH domain 3)
- FBXO11 (F-box protein 11)
- MPC1 (mitochondrial pyruvate carrier 1)
- CDC42 (cell division cycle 42)
- CAPRIN2 (caprin family member 2)
- ZNF783 (zinc finger protein 783)
- ZNF787 (zinc finger protein 787)
- ZSCAN32 (zinc finger and SCAN domain containing 32)
- ZSCAN16 (zinc finger and SCAN domain containing 16)
- DNAAF2 (dynein axonemal assembly factor 2)
- LAMB4 (laminin subunit beta 4)
- ZNF79 (zinc finger protein 79)
- CCDC25 (coiled-coil domain containing 25)
- EIF4E (eukaryotic translation initiation factor 4E)
- PRRC2C (proline rich coiled-coil 2C)
- RAB27A (RAB27A, member RAS oncogene family)
- TBC1D31 (TBC1 domain family member 31)
- PTPN6 (protein tyrosine phosphatase non-receptor type 6)
- NIBAN1 (niban apoptosis regulator 1)
- GNPDA1 (glucosamine-6-phosphate deaminase 1)
- LOC400084
- ARHGAP25 (Rho GTPase activating protein 25)
- RNMT (RNA guanine-7 methyltransferase)
- BBIP1 (BBSome interacting protein 1)
- BLNK (B cell linker)
- AFF1 (ALF transcription elongation factor 1)
- ETV5 (ETS variant transcription factor 5)
- PGRMC1 (progesterone receptor membrane component 1)
- CHD5 (chromodomain helicase DNA binding protein 5)
- P2RY14 (purinergic receptor P2Y14)
- ACSBG1 (acyl-CoA synthetase bubblegum family member 1)
- CCHCR1 (coiled-coil alpha-helical rod protein 1)
- ATP6V0E1 (ATPase H+ transporting V0 subunit e1)
- DUSP3 (dual specificity phosphatase 3)
- SLC26A1 (solute carrier family 26 member 1)
- ADRB3 (adrenoceptor beta 3)
- ITGB4 (integrin subunit beta 4)
- IGFBP3 (insulin like growth factor binding protein 3)
- PTK2B (protein tyrosine kinase 2 beta)
- ATXN1 (ataxin 1)
